Organism: Homo sapiens
Source: Harmonizome dataset CM4AI KOLF21J CRISPRi Gene Perturbation Atlas
Set type: gene perturbation
Association: gene-gene perturbation associations by differential expression of gene A following perturbation of gene B
Measurement: gene expression by RNA-seq

Increased expression (220):
GJA9, MYOM3, NCKAP1L, PCDH8, GNAT2, SPNS2, PLK5, LRRIQ4, S100A1, COL15A1, TAL2, SSTR5, HLF, ELF5, SLC6A19, ZNF503, USP26, CD1C, NDST4, PDYN, OR10A2, SPINK14, LGALS4, NMUR1, ZC2HC1B,
OR6B1, IRX1, PASD1, TMEM88, KCNK15, MSANTD1, PPP1R3A, TGM1, WFDC13, IGFN1, HIC1, TP53INP2, FGF7, PCDHGA11, CD180, SCIN, NPR3, DSPP, RBP4, IFNK, LOX, SPMIP11, HAO2, PTH1R, PROP1,
VN1R1, RD3, IFIT1B, ASB4, GRAP, TSPAN1, SELP, PLPP4, FAM240C, IRF2-DT, RPS21-DT, LOC122526780, TMEM238L, SMIM31, DUSP29, BRME1, CABCOCO1, MAGIX, CNTN6, DLK1, TUBA3D, KLHL31, PCDHA2, ZNF436, TMEM229A,
TBX22, HBA2, KBTBD13, SYCP2, IRF5, SH3TC1, FOXD4L3, GPR85, OOSP1, MTMR11, CNTFR, CELA2A, ATP2B3, NPFF, SPDYC, PLVAP, LCN1, PPP1R14C, ZCCHC12, BRDT, FBXO40, FAM135B, KCNK7, BCL2A1, PCDHGB1,
SVOP, ZNF365, APOH, STAB1, SMIM22, SAMD5, ERICH3, DHH, TEKT1, GOLGA6B, CALHM1, SULT2A1, CLEC4D, DPRX, NUTM1, FIBIN, DRD2, KLHL1, CLDN34, LMOD2, RRH, GP2, EDN3, GBA3, TH,
TRPM5, CD80, ZBED6, CD8A, EPPIN, DUOXA1, ADCY4, ADAM12, GBX1, FKBP1C, LRRC31, SLC17A2, TEX38, GOLGA8M, GCM1, MTFR2, LRRC74B, SOSTDC1, KRT16, CMTM5, DND1, HSPB9, TRIM7, RIBC1, SERPINB3,
SERPINB8, ERP27, NUTM2G, NUTM2B, POU3F2, PSORS1C1, SIDT1, NOB1, CYP46A1, MMAA, C5AR1, MRPL41, CPA6, WDR93, DZANK1, C3, UTP4, BEGAIN, PDE1B, ZNF577, VANGL1, SHISAL2A, DKC1, MLLT6, CYP2R1,
CLP1, RNF13, ARHGAP18, YIPF1, RAI14, NOS3, ZFP69, PGBD4, CRACDL, TOMM40L, CLNK, NPIPA6, SGMS2, OAZ2, HEXD, CARD14, CGRRF1, TCAIM, CCDC78, AP4M1, SHISA4, STEEP1, TBC1D17, PDK3, RNF175,
FKBP6, KCNIP4, FCGRT, SLC25A15, ARL4A, ST14, SPATA1, CD2AP, APLF, OSBPL5, ZNF316, ZNF776, C6orf136, PTPN9, KLF8, KCNH2, GPATCH4, CHEK1, BANF1, MICOS10

Decreased expression (106):
- RPA4 (replication protein A4)
- SEMA6C (semaphorin 6C)
- UNC13C (unc-13 homolog C)
- EFCAB3 (EF-hand calcium binding domain 3)
- NLRC4 (NLR family CARD domain containing 4)
- IL31RA (interleukin 31 receptor A)
- KCNJ11 (potassium inwardly rectifying channel subfamily J member 11)
- FXYD2 (FXYD domain containing ion transport regulator 2)
- FER1L6 (fer-1 like family member 6)
- PSTPIP1 (proline-serine-threonine phosphatase interacting protein 1)
- PTGDS (prostaglandin D2 synthase)
- ANKRD37 (ankyrin repeat domain 37)
- SPOCK2 (SPARC (osteonectin), cwcv and kazal like domains proteoglycan 2)
- CYP4Z1 (cytochrome P450 family 4 subfamily Z member 1)
- PODNL1 (podocan like 1)
- CYP3A43 (cytochrome P450 family 3 subfamily A member 43)
- TRPM1 (transient receptor potential cation channel subfamily M member 1)
- MFNG (MFNG O-fucosylpeptide 3-beta-N-acetylglucosaminyltransferase)
- SCT (secretin)
- CDH15 (cadherin 15)
- SPMIP8 (sperm microtubule inner protein 8)
- ETFBKMT (electron transfer flavoprotein subunit beta lysine methyltransferase)
- DEGS2 (delta 4-desaturase, sphingolipid 2)
- PARVG (parvin gamma)
- XCL1 (X-C motif chemokine ligand 1)
- TMEM151A (transmembrane protein 151A)
- MOG (myelin oligodendrocyte glycoprotein)
- GPR68 (G protein-coupled receptor 68)
- PRRT1 (proline rich transmembrane protein 1)
- AMH (anti-Mullerian hormone)
- TM4SF1 (transmembrane 4 L six family member 1)
- CRYGN (crystallin gamma N)
- SLC31A2 (solute carrier family 31 member 2)
- ALOX15 (arachidonate 15-lipoxygenase)
- GRIN3B (glutamate ionotropic receptor NMDA type subunit 3B)
- RPL39L (ribosomal protein L39 like)
- CTHRC1 (collagen triple helix repeat containing 1)
- TCERG1 (transcription elongation regulator 1)
- DRG2 (developmentally regulated GTP binding protein 2)
- RAB11FIP3 (RAB11 family interacting protein 3)
- FGF2 (fibroblast growth factor 2)
- POP5 (POP5 ribonuclease P/MRP subunit)
- ALG11 (ALG11 alpha-1,2-mannosyltransferase)
- PPP1R12C (protein phosphatase 1 regulatory subunit 12C)
- KLRB1 (killer cell lectin like receptor B1)
- RXRB (retinoid X receptor beta)
- CCR10 (C-C motif chemokine receptor 10)
- SMG7 (SMG7 nonsense mediated mRNA decay factor)
- ADA (adenosine deaminase)
- TSC22D2 (TSC22 domain family member 2)
- ZNF385C (zinc finger protein 385C)
- LTV1 (LTV1 ribosome biogenesis factor)
- ARRB2 (arrestin beta 2)
- SLC16A13 (solute carrier family 16 member 13)
- HOMER3 (homer scaffold protein 3)
- HNRNPH3 (heterogeneous nuclear ribonucleoprotein H3)
- GPR3 (G protein-coupled receptor 3)
- SPOPL (speckle type BTB/POZ protein like)
- OTX1 (orthodenticle homeobox 1)
- TPM4 (tropomyosin 4)
- VSTM5 (V-set and transmembrane domain containing 5)
- NTNG2 (netrin G2)
- ZC3H12A (zinc finger CCCH-type containing 12A)
- CDH26 (cadherin 26)
- CARMIL3 (capping protein regulator and myosin 1 linker 3)
- HSPB6 (heat shock protein family B (small) member 6)
- ZNF732 (zinc finger protein 732)
- TNS1-AS1 (TNS1 antisense RNA 1)
- GBA1 (glucosylceramidase beta 1)
- ADH6 (alcohol dehydrogenase 6 (class V))
- JSRP1 (junctional sarcoplasmic reticulum protein 1)
- FCRL5 (Fc receptor like 5)
- KATNB1 (katanin regulatory subunit B1)
- COL8A1 (collagen type VIII alpha 1 chain)
- CCNYL1 (cyclin Y like 1)
- RHBG (Rh family B glycoprotein)
- NGF (nerve growth factor)
- ANKRA2 (ankyrin repeat family A member 2)
- MATN3 (matrilin 3)
- GRHL1 (grainyhead like transcription factor 1)
- MAP1LC3B2 (microtubule associated protein 1 light chain 3 beta 2)
- VAMP5 (vesicle associated membrane protein 5)
- RABGAP1L (RAB GTPase activating protein 1 like)
- KLHDC4 (kelch domain containing 4)
- PTH2R (parathyroid hormone 2 receptor)
- EFNB1 (ephrin B1)
- FSIP2 (fibrous sheath interacting protein 2)
- GPATCH11 (G-patch domain containing 11)
- USP25 (ubiquitin specific peptidase 25)
- ZNF18 (zinc finger protein 18)
- TMEM276 (transmembrane protein 276)
- RSAD1 (radical S-adenosyl methionine domain containing 1)
- PCBD2 (pterin-4 alpha-carbinolamine dehydratase 2)
- UBXN2B (UBX domain protein 2B)
- ZFAND4 (zinc finger AN1-type containing 4)
- CLDND2 (claudin domain containing 2)
- RNF126 (ring finger protein 126)
- RABL2A (RAB, member of RAS oncogene family like 2A)
- SMPD4 (sphingomyelin phosphodiesterase 4)
- SIPA1L2 (signal induced proliferation associated 1 like 2)
- SEM1 (SEM1 26S proteasome subunit)
- RER1 (retention in endoplasmic reticulum sorting receptor 1)
- PRDM15 (PR/SET domain 15)
- EPM2AIP1 (EPM2A interacting protein 1)
- LTN1 (listerin E3 ubiquitin protein ligase 1)
- ALG8 (ALG8 alpha-1,3-glucosyltransferase)

Gene list: SCML4
Scm polycomb group protein like 4 (NCBI Entrez Gene Database, 256380)
